Cardiac Transcriptome Iron-Deficiency Anemia GSE162493 1
Mus musculus, Enrichr library RNAseq Automatic GEO Signatures Mouse

Study: GSE162493
Set type: genes differentially expressed between conditions of a GEO RNA-seq study

Up-regulated or higher (250):
9930111J21Rik2, Abca8a, Abca8b, Abca9, Abl2, Acap2, Afdn, Ago2, Ago4, Akap11, Akr1c14, Amotl1, Aph1b, Appbp2, Appl1, Arap2, Arfgef1, Arhgap21, Arhgef12, Atf7, Atf7ip, Atl3, Atp11b, Atp13a3, Atrx,
Bche, Bpnt2, Bptf, Braf, Brd10, Camk2d, Camsap2, Casd1, Cask, Cbl, Ccbe1, Ccser2, Cdc42bpa, Cdkl5, Celf2, Cep350, Cep97, Cert1, Chuk, Clock, Crybg3, Csnk1g1, Cyld, Dach1, Dbt,
Dcaf7, Dcun1d4, Ddx3x, Ddx46, Dennd1b, Dennd4c, Deptor, Dipk2a, Dnmt3a, Dpy19l4, Dstyk, Dusp11, Dync1li2, Edem3, Eea1, Eeig2, Efr3a, Eif4ebp2, Eml6, Enpp4, Epg5, Epm2aip1, Eps15, Erbin, Esyt2,
Etnk1, Fam120a, Fan1, Fchsd2, Frs2, Fryl, Gca, Gfpt1, Gls, Gm10171, Gm20716, Gm21092, Gpalpp1, Gpd2, Gpm6b, Gsk3b, Gxylt1, Hace1, Hapstr1, Hcfc1, Hipk3, Hltf, Hmbox1, Cpd, Hook1,
Hook3, Ifi203, Ift80, Ino80d, Intu, Ipo8, Jcad, Kat6a, Kdm5a, Kif16b, Kif1b, Kif21a, Kitl, Klf12, Lats1, Lgals8, Limch1, Lmtk2, Lrba, Luc7l2, Mars2, Mast4, Mbtps2, Med12l, Med13,
Mib1, Mme, Mospd2, mt-Co1, mt-Cytb, mt-Nd2, mt-Nd4, mt-Nd4l, mt-Nd5, Mycbp2, Mylk4, Myo10, Myo6, Myo9a, Ncoa6, Ncor1, Net1, Nid1, Nsd1, Nufip2, Lnpk, Nvl, Ogt, Pard3b, Pbrm1,
Pcdh19, Pde3b, Pdgfra, Pdpk1, Peak1, Per3, Pgap1, Phf8, Pja2, Plce1, Plekhg1, Pnisr, Ppp1r3a, Ppp1r9a, Prex2, Pkd2, Prps2, Pten, Ptpn4, Pxdn, Ralgapa1, Ralgapa2, Reep3, Reps2, Rhoq,
Ric1, Rnf213, Rprd2, Sacs, Secisbp2l, Sel1l, Serinc5, Sesn3, Setx, Sipa1l3, Slc28a2, Slc35a3, Slc4a7, Slc60a1, Slk, Smc2, Smchd1, Sntb1, Snx27, Socs4, Spred2, Ssh2, St8sia4, Synj1, Synpo2,
Tacc1, Tanc2, Taok1, Tbcel, Tead1, Thbs2, Tjp1, Tm9sf3, Tmed8, Tmem170b, Tmem64, Tmx4, Tnfrsf21, Tnik, Tsc22d2, Tshz2, Ttc14, Ttc21b, Ttll4, Twsg1, Uba6, Ubn2, Ubr1, Usp12, Usp33,
Usp34, Usp7, Usp8, Utrn, Washc4, Wasl, Wipf1, Wnk1, Wwp1, Zbtb20, Zbtb34, Zbtb38, Zdhhc17, Zeb1, Zfp281, Zfp445, Zfp516, Zfp612, Zfp644, Zfp652, Zfp808, Zfp973, Zfr, Zfx, Zyg11b

Down-regulated or lower (250):
1110065P20Rik, 2010001K21Rik, 2310011J03Rik, Abhd17a, Acads, Acot13, Adrm1, Aip, Akr1a1, Aldoa, Anapc13, Anapc7, Ap2m1, Apip, Apobec2, Arpc3, Atox1, Atp5f1d, Atp5if1, Atp5mc1, Atp5mj, Atp5po, Atp6v0b, Atp6v0d1, Atp6v0e,
Atp6v1f, Aup1, Babam2, Bag1, Bloc1s1, Bsg, Calm3, Camk1, Capzb, Ccs, Cdk4, Cenpb, Cfap410, Chmp2a, Chmp4b, Churc1, Clta, Cmc2, Cope, Cox4i1, Cox4i2, Cox6b1, Cox7a2l, Cox8b, Coxfa4l2,
Cst3, Ctsa, Ctsf, Cuedc2, D8Ertd738e, Dad1, Dbnl, Dctn2, Dctn3, Ddah2, Dohh, Edf1, Egln3, Eif2b5, Eif5a, Eif6, Elob, Emc10, Eno1, Entrep1, Epn1, Erp29, Fabp4, Fabp5, Fahd1,
Fam162a, Fam234a, Fam50a, Fbxo44, Fibp, Fkbp8, Fuca1, Gabarap, Gabarapl2, Gapdh, Gatd3a, Gemin7, Get3, Gfus, Glmp, Gm9843, Gngt2, Gpi1, Gps1, Gpx1, Gpx4, Grhpr, Guk1, H2aj, H4c8,
Hcfc1r1, Hcn2, Hexa, Hspbp1, Ilk, Iscu, Jmjd7, Klk8, Kxd1, Lamtor4, Lamtor5, Ldha, Lmna, Lrp10, Map1lc3a, Map2k2, Marchf2, Mars1, Mb, Mcrip1, Mecr, Mif, Mov10l1, Mrpl16, Mrpl28,
Mrpl4, Mrpl54, Mrps18a, Mrps21, Mrps27, Msrb1, Mtch1, Myl6, Naa12, Nabp2, Napa, Ncbp2as2, Ndufa1, Ndufa11, Ndufa2, Ndufc1, Ndufs5, Ndufv3, Nedd8, Nfkbil1, Nkx2-5, Nr2f6, Nrtn, Nubp2, Oaz1,
Orai1, Ormdl3, Otub1, Pcyt2, Pdap1, Pdlim7, Pdrg1, Pebp1, Pfkl, Phc2, Pin1, Pkm, Poldip2, Polr1d, Ppia, Ppp1ca, Ppp1r12c, Ppp4c, Prdx2, Prpsap1, Psmb6, Psmc4, Psmd13, Psmd8, Ptcd2,
Ptov1, R3hcc1, Rab1b, Rab5if, Rack1, Ramp3, Ranbp3, Rbm42, Rex1bd, Rnh1, Romo1, Rpl17, Rpl18a, Rpl19, Rpl27-ps3, Rpl28, Rpl34, Rpl37rt, Rpl41, Rplp0, Rplp1, Rps11, Rps14, Rps16-ps2, Rps19,
Rps27, Rps7, Rpusd1, Rrad, Rras, Rrp7a, Rtl8b, S100a10, Sdf2, Sdr39u1, Selenbp1, Selenow, Sgta, Sin3b, Slc25a39, Smim12, Smpd1, Snrpd2, Snx17, Spcs1, Sra1, Stk16, Supt4a, Syngr1, Tbrg1,
Tex264, Tmem134, Tmem160, Tmem234, Tmem242, Tmem256, Tomm6, Tpi1, Trappc6a, Trnau1ap, Uba52rt, Ube2s, Ube2v1, Ubl5, Ubxn6, Ucp2, Ufc1, Unc119b, Uqcr10, Uqcr11, Uqcrq, Urod, Yif1b, Zc3hc1, Zmat5
